Organism: Homo sapiens
Source: CM4AI KOLF21J CRISPRi Gene Perturbation Atlas, Harmonizome

Up-regulated genes (229):
A3GALT2, ABCA9, ABCB11, ABCF3, ACTL10, ADGRA2, ADIPOQ, ANAPC1, ANKRD2, ANKRD26, APOBEC3G, APOH, ARG1, ARL16, ASB4, ASB5, ATP13A3, B3GALT2, BIRC6, BLM, BLNK, BMP1, BMP3, C2CD4D, CALHM1,
CAMK2B, CAPRIN1, CCDC154, CCDC170, CCDC198, CCDC83, CCN3, CCNI2, CD226, CES3, CFAP97D2, CHADL, CHRM1, CIMIP6, CLDN22, CNPPD1, CNR2, COIL, COX6A2, CPED1, CPLX1, CPSF7, CRABP1, CREG2, CROCC2,
CRX, CYP3A43, CYSLTR1, DAO, DEFB107B, DEFB109B, DHODH, DHRS3, DIP2C, DMRTC1, DNAI2, DNASE2B, EBF2, EDA, EFTUD2, EIF4E2, EQTN, FAM78A, FGFBP1, FKBP7, FMO1, FOXA2, FXYD3, GFPT2, GIMAP4,
GJA9, GOLGA6D, GOLGA8H, GPATCH8, GPR83, GRIN1, GRP, GSC2, GUF1, HAO2, HTR3E, IFI30, IFT74, IGFL3, IHO1, IL1R1, IL4I1, IMP3, INSL6, INSRR, ITGB6, KCNJ1, KCNJ15, KCTD21, KIAA1191,
KIF19, KLC4, KLHDC1, KLRK1, L3MBTL1, L3MBTL3, LAIR1, LAMB4, LCN10, LHX5, LOXL4, LRRC19, LRRC38, LRRC71, LRRD1, LSMEM1, LTK, LY6G5C, LYPD5, MAGEA4, MAGEB17, MAP4K3, MAST2, MED29, MISP3,
MPC1L, MS4A12, MS4A13, MS4A7, MT1M, MUC20, MZT1, NANOGNB, NCCRP1, NCOA4, NKX6-1, NPIPB9, NQO1, NSG2, NUTM2B, OCSTAMP, OPRL1, OR4E2, OR56A4, OXGR1, PARD6G, PCBP3, PCDHGB4, PDCD1LG2, PDE11A,
PEAR1, PECAM1, PENK, PFDN5, PGA5, PHLDB1, PHOSPHO1, PHOX2A, PHYHIPL, PITX2, PIWIL1, PLGLB2, PRAM1, PRDM7, PREB, PRRT4, PTPRC, PVALEF, PXT1, RASGRP3, RASSF10, RBM12B, RFXAP, ROBO2, ROM1,
RPL19, RSPO3, SBK3, SCRT2, SEMA6A, SERPINA12, SF1, SHCBP1L, SHISA8, SIX4, SLC10A7, SLC2A5, SLC30A2, SLC4A1, SLC6A1, SMIM38, SNAI2, SP100, SPATA32, SPEGNB, SPINK14, SPMAP1, SPP2, STK36, STRC,
STXBP6, TBC1D10C, TBC1D22A, TBX1, TBX20, TBX3, TECRL, TEX101, TEX38, TGFBR1, THRSP, TMEM132E, TMEM14B, TMEM151A, TMEM213, TMEM225B, TMEM238L, TMEM79, TP53INP1, TTC39C, TUBB8, VEPH1, VPS28, ZDHHC14, ZNF385A,
ZNF436, ZNF492, ZNF560, ZNF561

Silenced gene: ASIC1
